CCNG2
Homo sapiens, Harmonizome dataset CM4AI KOLF21J CRISPRi Gene Perturbation Atlas

cyclin G2. The eukaryotic cell cycle is governed by cyclin-dependent protein kinases (CDKs) whose activities are regulated by cyclins and CDK inhibitors. The 8 species of cyclins reported in mammals, cyclins A through H, share a conserved amino acid sequence of about 90 residues called the cyclin box. The amino acid sequence of cyclin G is well conserved among mammals. The nucleotide sequence of cyclin G1 and cyclin G2 are 53% identical. Unlike cyclin G1, cyclin G2 contains a C-terminal PEST protein destabilization motif, suggesting that cyclin G2 expression is tightly regulated through the cell cycle. [provided by RefSeq, Jul 2008] (NCBI Entrez Gene Database, 901)

Set type: gene perturbation
Association: gene-gene perturbation associations by differential expression of gene A following perturbation of gene B
Measurement: gene expression by RNA-seq

Increased expression (194):
RBP4, SLC46A3, CD19, CABP4, TRIM15, MUC6, PCDHB6, TNFSF15, SLC25A45, ROBO4, SLC26A9, RAB44, TMEM229A, OR2A2, PDILT, NYAP2, DNAJC5B, SLC6A2, GPR162, SH2D6, OR2AG1, SPP2, CRH, CRX, ATOH8,
DIO3, DIO1, RNF39, SMCO3, OR1L8, RFPL2, PAX7, EPHX4, FETUB, ADH1A, GRIA2, CC2D2B, ADAD2, TAL2, VIT, DAO, GOLGA6L4, ELFN2, TMOD4, HBG2, CSNK2A2IP, TAF9B, PDF, ABCC12, TMPRSS4,
IRAG2, SQOR, TBC1D3I, ADAMTSL4-AS2, H4C12, CLEC20A, STPG3, FNDC11, CFAP97D1, STYXL2, ASB9, TTR, EXOC3L4, PRR4, SH3TC2, SLC45A2, PDE1B, TLR8, TMEM235, FCGR2A, CCR1, CDKN2A, ABCA9, MS4A5, LRRN4CL,
ZNF683, GPR84, TAS1R1, FGFBP1, UTS2, PNMA6F, MRGPRX3, LRRC24, MUC17, ENTPD8, FAM209A, KAZALD1, KRT222, C11orf97, GRK1, FATE1, C6orf163, GPR12, EFCAB9, RAD51AP2, ERICH3, TCEA3, CH25H, CCL27, GLYATL3,
IL40, IL1B, P2RX3, SLC18A3, TTC29, PLA2G5, CCDC70, ESPNL, KCNA5, KCNA2, SERPINB2, GPR149, TYR, F13B, IP6K3, NR5A1, DLX3, GFRAL, ANTXRL, KLK5, ENDOU, LRCOL1, SUN3, HTR4, NTSR2,
NNMT, CD80, MAEL, GH1, SULT1C3, TRPM1, PATE2, TEX38, SPNS3, TGM7, SPINT4, LPO, KRT15, SCGB1A1, BANF2, TCN1, OR14K1, PRSS54, POU5F2, SHISA9, USHBP1, SH2D4B, DENND2D, VSTM2B, LBHD1,
SLITRK3, SPINK1, ABCA3, MRPL28, PCDHAC1, TRAPPC11, BBS2, DACT3, SCAMP4, CRYZL2P-SEC16B, ADNP, ERO1A, ZCCHC9, PARD3B, SEC63, RHCE, LECT2, WAS, PPP1R7, MVB12B, APTX, KCNMB2, UBE2H, UBA5, TPGS1,
HDAC10, STK24, FAM151B, TLCD3B, UQCRQ, DYNLT3, CTTN, NMU, TEDC2, FEM1B, USP4, FBXO31, CASD1, PDE4B, H4C2, FRAS1, MEIOC, TRPC4AP, IKBKE

Decreased expression (126):
- ZNF837 (zinc finger protein 837)
- RAB40A (RAB40A, member RAS oncogene family)
- RUMY4 (RUMY family member 4)
- WHR1 (winged helix repair factor 1)
- DHX9 (DExH-box helicase 9)
- GGN (gametogenetin)
- NDP (norrin cystine knot growth factor NDP)
- RP1 (RP1 axonemal microtubule associated)
- MSANTD1 (Myb/SANT DNA binding domain containing 1)
- AMDHD1 (amidohydrolase domain containing 1)
- TMEM86A (transmembrane protein 86A)
- CD6 (CD6 molecule)
- MT1M (metallothionein 1M)
- TMIGD3 (transmembrane and immunoglobulin domain containing 3)
- CATSPERD (catsper channel auxiliary subunit delta)
- PCDHGB6 (protocadherin gamma subfamily B, 6)
- SLC22A16 (solute carrier family 22 member 16)
- ITIH6 (inter-alpha-trypsin inhibitor heavy chain family member 6)
- KISS1R (KISS1 receptor)
- TOMM20L (translocase of outer mitochondrial membrane 20 like)
- ADGRE3 (adhesion G protein-coupled receptor E3)
- DUSP10 (dual specificity phosphatase 10)
- UCP3 (uncoupling protein 3)
- LYVE1 (lymphatic vessel endothelial hyaluronan receptor 1)
- SLC16A6 (solute carrier family 16 member 6)
- SCNN1G (sodium channel epithelial 1 subunit gamma)
- MUSK (muscle associated receptor tyrosine kinase)
- COL20A1 (collagen type XX alpha 1 chain)
- CXCL1 (C-X-C motif chemokine ligand 1)
- RNF17 (ring finger protein 17)
- NTRK2 (neurotrophic receptor tyrosine kinase 2)
- FAM216B (family with sequence similarity 216 member B)
- NPPA (natriuretic peptide A)
- DNAAF19 (dynein axonemal assembly factor 19)
- GPR85 (G protein-coupled receptor 85)
- ADAP1 (ArfGAP with dual PH domains 1)
- SLC2A7 (solute carrier family 2 member 7)
- KY (kyphoscoliosis peptidase)
- PLAC8 (placenta associated 8)
- DNAAF1 (dynein axonemal assembly factor 1)
- DAW1 (dynein assembly factor with WD repeats 1)
- COL17A1 (collagen type XVII alpha 1 chain)
- P2RX1 (purinergic receptor P2X 1)
- AMN (amnion associated transmembrane protein)
- FRK (fyn related Src family tyrosine kinase)
- PSTPIP1 (proline-serine-threonine phosphatase interacting protein 1)
- SPDYE16 (speedy/RINGO cell cycle regulator family member E16)
- C11orf96 (chromosome 11 open reading frame 96)
- ANKRD42-DT (ANKRD42 divergent transcript)
- PLA2G2A (phospholipase A2 group IIA)
- MUCL3 (mucin like 3)
- TRIM47 (tripartite motif containing 47)
- C22orf23 (chromosome 22 open reading frame 23)
- TM4SF18 (transmembrane 4 L six family member 18)
- DNAJC9 (DnaJ heat shock protein family (Hsp40) member C9)
- PRRT3 (proline rich transmembrane protein 3)
- RFX7 (regulatory factor X7)
- CDC6 (cell division cycle 6)
- CHD9 (chromodomain helicase DNA binding protein 9)
- TXLNA (taxilin alpha)
- MLF1 (myeloid leukemia factor 1)
- MOB1B (MOB kinase activator 1B)
- ZNF281 (zinc finger protein 281)
- TAF2 (TATA-box binding protein associated factor 2)
- ST13 (ST13 Hsp70 interacting protein)
- SLC22A2 (solute carrier family 22 member 2)
- FZD9 (frizzled class receptor 9)
- MPP1 (MAGUK p55 scaffold protein 1)
- IL17RA (interleukin 17 receptor A)
- CLMB (calcimembrin)
- AP2A2 (adaptor related protein complex 2 subunit alpha 2)
- MALL (mal, T cell differentiation protein like)
- SLC25A29 (solute carrier family 25 member 29)
- YTHDF1 (YTH N6-methyladenosine RNA binding protein F1)
- CLDN1 (claudin 1)
- MICAL2 (microtubule associated monooxygenase, calponin and LIM domain containing 2)
- MANSC4 (MANSC domain containing 4)
- HIGD1B (HIG1 hypoxia inducible domain family member 1B)
- DPPA3 (developmental pluripotency associated 3)
- OR2A14 (olfactory receptor family 2 subfamily A member 14)
- CITED2 (Cbp/p300 interacting transactivator with ED-rich tail 2)
- SNX30 (sorting nexin family member 30)
- LRP2 (LDL receptor related protein 2)
- RPP30 (ribonuclease P/MRP subunit p30)
- ZBTB18 (zinc finger and BTB domain containing 18)
- ATP8A1 (ATPase phospholipid transporting 8A1)
- STEAP1B (STEAP family member 1B)
- CDKN1A (cyclin dependent kinase inhibitor 1A)
- CACNB1 (calcium voltage-gated channel auxiliary subunit beta 1)
- TTLL10 (tubulin tyrosine ligase like 10)
- SPMIP6 (sperm microtubule inner protein 6)
- CD101 (CD101 molecule)
- TULP2 (TUB like protein 2)
- PKHD1L1 (PKHD1 like 1)
- CLIC2 (CLIC family member 2)
- FBP1 (fructose-bisphosphatase 1)
- RDH5 (retinol dehydrogenase 5)
- GOLM2 (golgi membrane protein 2)
- ATP8B1 (ATPase phospholipid transporting 8B1)
- SNTB1 (syntrophin beta 1)
- TOPBP1 (DNA topoisomerase II binding protein 1)
- NOS1 (nitric oxide synthase 1)
- PACC1 (proton activated chloride channel 1)
- POMGNT1 (protein O-linked mannose N-acetylglucosaminyltransferase 1 (beta 1,2-))
- MSL2 (MSL complex subunit 2)
- SERINC3 (serine incorporator 3)
- TMEM242 (transmembrane protein 242)
- EEF1G (eukaryotic translation elongation factor 1 gamma)
- FILIP1L (filamin A interacting protein 1 like)
- SHC2 (SHC adaptor protein 2)
- CD200R1L (CD200 receptor 1 like)
- IRF2-DT (IRF2 divergent transcript)
- CHD9NB (CHD9 neighbor)
- NIPSNAP3B (nipsnap homolog 3B)
- ASTN2 (astrotactin 2)
- MADCAM1 (mucosal vascular addressin cell adhesion molecule 1)
- GEMIN2 (gem nuclear organelle associated protein 2)
- CBX3 (chromobox 3)
- ATP6V1G2 (ATPase H+ transporting V1 subunit G2)
- SPRYD4 (SPRY domain containing 4)
- PUS10 (pseudouridine synthase 10)
- ZFP36L1 (ZFP36 like 1 zinc finger CCCH-type)
- HSF2BP (heat shock transcription factor 2 binding protein)
- KCP (kielin cysteine rich BMP regulator)
- TPD52L2 (TPD52 like 2)
- FKBP15 (FKBP prolyl isomerase family member 15)
